Organism: Homo sapiens
Source: Enrichr library FANTOM6 lncRNA KD DEGs
Set type: genes differentially expressed after knockdown, knockout, mutation or overexpression of the named gene
Resource: https://fantom.gsc.riken.jp/6/

Up-regulated or higher (180):
COQ10A, PARP12, PNMA8A, TRIM21, CA11, TRIM5, RAET1G, ZNF625, TRIM22, IFI6, SMIM43, CXCL5, FUCA1, LPXN, ZNF106, DISP1, DENND2D, GBP1, SPATA18, CFB, RHBDF2, STAP2, OCIAD2, PSORS1C1, NFKB2,
APOL1, HSPA4L, APOBEC3G, MAOA, TEX29, ADAMTS7P4, ARTN, USP18, RTP4, MX2, LRRC17, SLC39A8, DDX60, SLC1A3, UBE2L6, SHFL, ACBD7, QPCT, SLC15A3, RNASEL, LOC100505715, LINC01852, PPP3CA-DT, EPSTI1, TXLNB,
ZNF528-AS1, TDRKH, SLC66A1LP, ZRSR2, ZNF226, DBNDD1, RSPH3, LGALS9, TPD52, NAP1L5, SLFN12, XAF1, MANSC1, VAMP5, APOL3, HELZ2, MYEF2, IFI44, PSMB9, SERP2, LOC101927476, CCDC169-SOHLH2, ZNF462, MX1, PARP10,
TBX5, PARP14, ZNF677, NR1H3, GSTM3, SLC18B1, NHLRC1, PLSCR1, HCLS1, COXFA4L3, RIGI, LASTR, PLD1, LPIN3, ZDHHC12-DT, TUFT1, FBXO27, ZNF582-DT, ZNF415, IFIT3, CLU, PSMB8, PLAAT3, BKGD, SPAG1,
ZNF578, KIF17, TMCC1-DT, LGALSL, RHOD, ISG15, PICK1, ZNF530, ZNF404, GMPR, LINC00665, LINC01637, FAM221A, CCL2, RHBDL2, LIPJ, RASSF7, CEMIP2, CCDC169, MAP3K7CL, IFI44L, SLFN5, GCA, FN3K, CTSS,
ZNF583, PPP1R13L, OAS1, AOX1, FES, IL15RA, GNPDA1, UBA7, IFI27, GBP2, SAMHD1, ZNF75A, AP1G2, IFIT2, NEFH, ANXA3, SPESP1, ZNF560, AQP11, EML2-AS1, TMEM192, PLCXD2, GCHFR, SYCE1L, OXCT2,
DHX58, SNORD13, OSBPL7, SVIP, C1QTNF1, STXBP2, IFIT1, IFI35, ZNF22-AS1, OAS3, SAMD9L, IL32, MLKL, HERC6, IFIH1, PARD6B, SOHLH2, ZNF850, GPR85, INA, ZNF528, FHOD3, CTSH, OAS2, IRF7,
C1orf115, FRRS1, RFX5, LOC375196, PIP4K2C

Down-regulated or lower (344):
KRTAP1-5, FCHSD2, IRS2, TOX, CERS6, SOCS2, SULF1, LAMP1, LOC105372522, INAFM1, COL16A1, ZHX1-C8orf76, TAF5L, TRHDE, SNED1, ABCC3, GALNT15, IFT140, FBXL4, EVC, PRKCZ, DIP2C, EPB41L3, DIRAS1, CDC16,
NBEA, ITGA8, AK5, SCO1, CEP83, TEAD3, WWOX, N4BP1, AGAP1, CENPP, GALNT10, DCUN1D1, FLNB, ZBTB8A, MASP1, ZNF395, UNG, PRIM2, MFHAS1, CDH4, EXT1, ARRDC4, COX10, PTPRM, HNRNPAB,
KCNK2, ADCY9, THADA, STMN2, DOK5, SAMD12, SCAF8, HEBP2, TAMM41, SNX18, KCNQ5, SSU72, SIPA1L2, CDH13, NTN4, ENPP2, ISOC1, PRRX2, SH3BGRL, TRIM35, ATP9B, NUMBL, RASA1, CCNL2, MPPE1,
EPHB2, IRF2BP1, FAM171A1, KRT19, RECQL4, EXOC3, ATP2B4, SCUBE3, CDC34, ACADSB, RYK, TTLL11, TGFBR1, SAMD11, MPHOSPH8, METTL4, MTG1, SCARF2, ZDHHC14, SNX29, TRIM55, NUDT15, ZHX1, ACKR3, PTPRJ,
NIPBL, RSRC1, GREM2, XRCC4, MIR574, NAALADL2, NPHP4, SPIDR, COL11A1, EFEMP1, AKT3, SPTLC2, OSBPL3, GUCY1B1, SPINDOC, AMFR, OLFM2, CIAO2A, NIPAL2, LARGE1, SPATA13, ROBO2, CHRM2, KDM3B, SPRY2,
HECTD4, RAB3IL1, MED17, ST7-OT3, ELP1, STC1, ZDHHC2, CAMKK1, ERGIC1, THSD4, MFSD6, ASCC1, TACC2, CAB39, PRRX1, PLPP4, SH3RF3, MSX2, CUL4A, WDR70, AFF3, VPS54, GPR153, GMDS, APBA1,
DAZAP1, ERRFI1, DIO2, GLYATL2, XYLT1, FBLN2, MALL, ADCY3, PMEPA1, GRIK2, FAM89B, PACS2, FLT1, SOCS2-AS1, SMARCD2, TENM4, THOC2, HCG17, PRKD1, PLEKHM2, ISM1, STS, AGPAT4, PDE8A, SPTBN1,
NMT2, RAB40C, PPP1R14B, DENND1A, XPO7, CLK2, SAMD4A, ELFN2, EEIG2, CPQ, MSX1, GPHN, NHS, SLC38A10, TENT5C, TGM2, PARN, SBF1, ENTPD4, FAM219A, SMAD4, NBDY, TRAPPC9, KLHL27, DDB1,
GMPR2, ADAM12, C22orf46P, COP1, IER5L, TRAK1, KCNMA1, PTPRG, DAAM2, GPSM1, UBR2, EBF1, PPP2R1A, BAALC, TNFSF4, NPTX2, AUH, KCNN2, TCTN1, SCCPDH, TCP11L1, TSC1, AQP1, FAM20C, ARNT2,
RNF152, STAT5B, STAC, MTSS2, CDYL, TMEM117, FBN1, MYLK, NHEJ1, CD55, PTP4A2, ZSCAN30, KCTD3, EXT2, SLC7A1, SNTB1, FAM50A, NFIL3, TIMP3, ZNF333, BRD1, RRP12, IMMP2L, FZD7, IGFBP3,
TRPS1, TBCD, GTF2IP4, WWTR1, RCBTB2, ANKRD11, TRNP1, TBX2, SIK3, NFASC, SLK, EVL, ZEB1, RP9P, RPS6KA2, GPC6, OFD1, CHKA, FHL1, PAQR5, HEMK1, MED13L, NIN, SIM1, ADK,
ZNRF1, MYO1D, APPL2, PRKAR2B, FAM114A1, ARL15, SPOCK1, UBASH3B, TCF7, DMXL2, ANK2, GAS7, CTBP2, GLG1, FTO, TMEM260, GUCY1A2, GBE1, FMN2, ADAMTS2, TCF7L1, SH2D4A, BDKRB2, PSG5, PLPP3,
XNDC1N, CLEC3B, KCTD17, JAKMIP2, GRB10, WWC2, STMN3, MTURN, SOS2, AFF1, FOCAD, ANKS1A, SCFD2, MAGI1, OSR1, MBTD1, ST7-OT4, SPIRE1, ECI1, NR4A2, KLHL29, RAD54B, PTK7, PITPNM3, SFRP1,
PTGS2, GPC4, PITX1, SSBP3, FGD5-AS1, KAZN, SHOC2, KLF4, NFIX, PSG4, DNLZ, ZNF566, RMP64, FRMD8, SNTA1, ITPK1, ABCA5, RGCC, CXCL14

Gene set: FGD5-AS1-ASO_G0225733_AD_03-DEGs
